Set: CPC008 A375 24H-BRD-K14749055-10.0
Species: Homo sapiens
Database: Enrichr library LINCS L1000 Chem Pert
Set type: genes differentially expressed after treatment with a drug or compound
Resource: https://clue.io/

Up-regulated or higher (107):
- VCL (vinculin)
- ARHGAP35 (Rho GTPase activating protein 35)
- ULK2 (unc-51 like autophagy activating kinase 2)
- PRR14 (proline rich 14)
- FBLN2 (fibulin 2)
- TPSB2 (tryptase beta 2)
- IGKC (immunoglobulin kappa constant)
- KCNMA1 (potassium calcium-activated channel subfamily M alpha 1)
- PRNP (prion protein (Kanno blood group))
- KCNN4 (potassium calcium-activated channel subfamily N member 4)
- INPP5B (inositol polyphosphate-5-phosphatase B)
- ZNF407 (zinc finger protein 407)
- LAMP2 (lysosome associated membrane protein 2)
- PRR16 (proline rich 16)
- PCNA (proliferating cell nuclear antigen)
- KLHL26 (kelch like family member 26)
- PLCE1 (phospholipase C epsilon 1)
- PODNL1 (podocan like 1)
- IFNAR1 (interferon alpha and beta receptor subunit 1)
- LRP3 (LDL receptor related protein 3)
- REEP5 (receptor accessory protein 5)
- KDM4A (lysine demethylase 4A)
- BLTP2 (bridge-like lipid transfer protein family member 2)
- PLEKHH3 (pleckstrin homology, MyTH4 and FERM domain containing H3)
- KCNF1 (potassium voltage-gated channel modifier subfamily F member 1)
- NPM1 (nucleophosmin 1)
- TCF20 (transcription factor 20)
- ATP2A3 (ATPase sarcoplasmic/endoplasmic reticulum Ca2+ transporting 3)
- PPIA (peptidylprolyl isomerase A)
- ITPR1 (inositol 1,4,5-trisphosphate receptor type 1)
- DDX42 (DEAD-box helicase 42)
- CCKAR (cholecystokinin A receptor)
- MARF1 (meiosis regulator and mRNA stability factor 1)
- NCKAP1 (NCK associated protein 1)
- NRG1 (neuregulin 1)
- COCH (cochlin)
- DYNC1LI2 (dynein cytoplasmic 1 light intermediate chain 2)
- HUS1 (HUS1 checkpoint clamp component)
- HNRNPH3 (heterogeneous nuclear ribonucleoprotein H3)
- IER3IP1 (immediate early response 3 interacting protein 1)
- C1orf56 (chromosome 1 open reading frame 56)
- TRAPPC6A (trafficking protein particle complex subunit 6A)
- LITAF (lipopolysaccharide induced TNF factor)
- TFAP2A (transcription factor AP-2 alpha)
- IDUA (alpha-L-iduronidase)
- CYP1A2 (cytochrome P450 family 1 subfamily A member 2)
- CDH17 (cadherin 17)
- LY75 (lymphocyte antigen 75)
- CEP104 (centrosomal protein 104)
- NFATC3 (nuclear factor of activated T cells 3)
- ACTL7A (actin like 7A)
- TRAM2 (translocation associated membrane protein 2)
- RENBP (renin binding protein)
- TAOK2 (TAO kinase 2)
- HSPA1L (heat shock protein family A (Hsp70) member 1 like)
- CLCNKB (chloride voltage-gated channel Kb)
- NRIP3 (nuclear receptor interacting protein 3)
- DPYSL4 (dihydropyrimidinase like 4)
- PPFIBP2 (PPFIB scaffold protein 2)
- BNIP3 (BCL2 interacting protein 3)
- IFNGR1 (interferon gamma receptor 1)
- IGLL1 (immunoglobulin lambda like polypeptide 1)
- PRPF18 (pre-mRNA processing factor 18)
- EPS15 (epidermal growth factor receptor pathway substrate 15)
- CYP2A7P1 (cytochrome P450 family 2 subfamily A member 7 pseudogene 1)
- TFCP2 (transcription factor CP2)
- ATF1 (activating transcription factor 1)
- ARHGAP19 (Rho GTPase activating protein 19)
- HUNK (hormonally up-regulated Neu-associated kinase)
- RGS9 (regulator of G protein signaling 9)
- ACSF2 (acyl-CoA synthetase family member 2)
- SNHG20 (small nucleolar RNA host gene 20)
- OGFOD1 (2-oxoglutarate and iron dependent oxygenase domain containing 1)
- NFIB (nuclear factor I B)
- SYTL2 (synaptotagmin like 2)
- DECR2 (2,4-dienoyl-CoA reductase 2)
- NPR2 (natriuretic peptide receptor 2)
- WSB1 (WD repeat and SOCS box containing 1)
- IGHM (immunoglobulin heavy constant mu)
- HTR3A (5-hydroxytryptamine receptor 3A)
- FASTKD5 (FASTK mitochondrial RNA regulator 5)
- ZWINT (ZW10 interacting kinetochore protein)
- CLEC10A (C-type lectin domain containing 10A)
- ABI2 (abl interactor 2)
- ARHGAP28 (Rho GTPase activating protein 28)
- CLEC16A (C-type lectin domain containing 16A)
- PTK2B (protein tyrosine kinase 2 beta)
- COLQ (collagen like tail subunit of asymmetric acetylcholinesterase)
- HOMER2 (homer scaffold protein 2)
- PATJ (PATJ crumbs cell polarity complex component)
- PPP6R1 (protein phosphatase 6 regulatory subunit 1)
- IFT74 (intraflagellar transport 74)
- IFNW1 (interferon omega 1)
- OLFML2B (olfactomedin like 2B)
- IL17RC (interleukin 17 receptor C)
- KCNK5 (potassium two pore domain channel subfamily K member 5)
- EHD2 (EH domain containing 2)
- QKI (QKI, KH domain containing RNA binding)
- KDM6A (lysine demethylase 6A)
- IGFALS (insulin like growth factor binding protein acid labile subunit)
- NPM3 (nucleophosmin/nucleoplasmin 3)
- ARHGEF12 (Rho guanine nucleotide exchange factor 12)
- RPAIN (RPA interacting protein)
- PPP1R12B (protein phosphatase 1 regulatory subunit 12B)
- POU3F2 (POU class 3 homeobox 2)
- KIF15 (kinesin family member 15)
- ADAMTS8 (ADAM metallopeptidase with thrombospondin type 1 motif 8)

Down-regulated or lower (124):
- AAGAB (alpha and gamma adaptin binding protein)
- ABCF3 (ATP binding cassette subfamily F member 3)
- ACRV1 (acrosomal vesicle protein 1)
- ADAMTS9 (ADAM metallopeptidase with thrombospondin type 1 motif 9)
- ADGRB3 (adhesion G protein-coupled receptor B3)
- ADM (adrenomedullin)
- ALX3 (ALX homeobox 3)
- ANKRD2 (ankyrin repeat domain 2)
- ANKRD36BP2 (ankyrin repeat domain 36B pseudogene 2)
- ANXA9 (annexin A9)
- ARHGAP25 (Rho GTPase activating protein 25)
- ARIH2 (ariadne RBR E3 ubiquitin protein ligase 2)
- ARL3 (ARF like GTPase 3)
- ARRB2 (arrestin beta 2)
- ASB1 (ankyrin repeat and SOCS box containing 1)
- ASIC2 (acid sensing ion channel subunit 2)
- ATF7IP (activating transcription factor 7 interacting protein)
- ATPAF2 (ATP synthase mitochondrial F1 complex assembly factor 2)
- ATXN7L1 (ataxin 7 like 1)
- BABAM2 (BRISC and BRCA1 A complex member 2)
- BCAT1 (branched chain amino acid transaminase 1)
- BDH2 (3-hydroxybutyrate dehydrogenase 2)
- BLCAP (BLCAP apoptosis inducing factor)
- BRD3 (bromodomain containing 3)
- BZW1 (basic leucine zipper and W2 domains 1)
- C14orf93 (chromosome 14 open reading frame 93)
- C2 (complement C2)
- CALM1 (calmodulin 1)
- CAPRIN2 (caprin family member 2)
- CASKIN2 (CASK interacting protein 2)
- CASP3 (caspase 3)
- CCDC33 (coiled-coil domain containing 33)
- CCDC40 (coiled-coil domain 40 molecular ruler complex subunit)
- CCL18 (C-C motif chemokine ligand 18)
- CCL5 (C-C motif chemokine ligand 5)
- CCT3 (chaperonin containing TCP1 subunit 3)
- CD33 (CD33 molecule)
- CD86 (CD86 molecule)
- CDC42BPA (CDC42 binding protein kinase alpha)
- CDK1 (cyclin dependent kinase 1)
- CDK10 (cyclin dependent kinase 10)
- CDK2 (cyclin dependent kinase 2)
- CEP57 (centrosomal protein 57)
- CEP83 (centrosomal protein 83)
- CFLAR (CASP8 and FADD like apoptosis regulator)
- CIB2 (calcium and integrin binding family member 2)
- CLCA2 (chloride channel accessory 2)
- CLUL1 (clusterin like 1)
- CNOT4 (CCR4-NOT transcription complex subunit 4)
- COASY (Coenzyme A synthase)
- CTNNA1 (catenin alpha 1)
- CYP2A7 (cytochrome P450 family 2 subfamily A member 7)
- DCP1A (decapping mRNA 1A)
- DCPS (decapping enzyme, scavenger)
- DENND3 (DENN domain containing 3)
- DEPDC5 (DEP domain containing 5, GATOR1 subcomplex subunit)
- DHRS2 (dehydrogenase/reductase 2)
- DNAH3 (dynein axonemal heavy chain 3)
- DNAJC9 (DnaJ heat shock protein family (Hsp40) member C9)
- DNTTIP2 (deoxynucleotidyltransferase terminal interacting protein 2)
- DUSP4 (dual specificity phosphatase 4)
- DYRK1B (dual specificity tyrosine phosphorylation regulated kinase 1B)
- ECEL1 (endothelin converting enzyme like 1)
- EEF1D (eukaryotic translation elongation factor 1 delta)
- EHMT1 (euchromatic histone lysine methyltransferase 1)
- EIF1AX (eukaryotic translation initiation factor 1A X-linked)
- EIF5A2 (eukaryotic translation initiation factor 5A2)
- ELAVL4 (ELAV like RNA binding protein 4)
- ELF5 (E74 like ETS transcription factor 5)
- EML3 (EMAP like 3)
- EPHA3 (EPH receptor A3)
- EPHB1 (EPH receptor B1)
- ESRRA (estrogen related receptor alpha)
- ETV4 (ETS variant transcription factor 4)
- EXTL1 (exostosin like glycosyltransferase 1)
- FAM120A (family with sequence similarity 120 member A)
- FAM163A (family with sequence similarity 163 member A)
- FGFR3 (fibroblast growth factor receptor 3)
- FST (follistatin)
- FYN (FYN proto-oncogene, Src family tyrosine kinase)
- GAPDH (glyceraldehyde-3-phosphate dehydrogenase)
- GATA4 (GATA binding protein 4)
- GFI1B (growth factor independent 1B transcriptional repressor)
- GNPDA1 (glucosamine-6-phosphate deaminase 1)
- GP2 (glycoprotein 2)
- GRN (granulin precursor)
- GTSE1 (G2 and S-phase expressed 1)
- GYPA (glycophorin A (MNS blood group))
- HARS1 (histidyl-tRNA synthetase 1)
- HFE (homeostatic iron regulator)
- HMGCR (3-hydroxy-3-methylglutaryl-CoA reductase)
- HRH4 (histamine receptor H4)
- INPP1 (inositol polyphosphate-1-phosphatase)
- KAT6A (lysine acetyltransferase 6A)
- KHDC4 (KH domain containing 4, pre-mRNA splicing factor)
- LINC00574 (long independently transcribed non-coding RNA 574)
- MAPKAPK2 (MAPK activated protein kinase 2)
- METRN (meteorin, glial cell differentiation regulator)
- NALF2 (NALCN channel auxiliary factor 2)
- NFE2L2 (NFE2 like bZIP transcription factor 2)
- NOP14-AS1 (NOP14 antisense RNA 1)
- NPRL2 (NPR2 like, GATOR1 complex subunit)
- OXCT1 (3-oxoacid CoA-transferase 1)
- PGRMC1 (progesterone receptor membrane component 1)
- PIN1 (peptidylprolyl cis/trans isomerase, NIMA-interacting 1)
- PLEKHM1 (pleckstrin homology and RUN domain containing M1)
- PLK1 (polo like kinase 1)
- PSME2 (proteasome activator subunit 2)
- PYGL (glycogen phosphorylase L)
- QTMAN (queuosine-tRNA mannosyltransferase)
- RAB31 (RAB31, member RAS oncogene family)
- RETREG2 (reticulophagy regulator family member 2)
- RPP38 (ribonuclease P/MRP subunit p38)
- RRS1 (regulator of ribosome synthesis 1)
- SATB1 (SATB homeobox 1)
- SBSPON (somatomedin B and thrombospondin type 1 domain containing)
- SLC35F6 (solute carrier family 35 member F6)
- STK25 (serine/threonine kinase 25)
- STX1A (syntaxin 1A)
- TFDP1 (transcription factor Dp-1)
- TOR1A (torsin family 1 member A)
- TPD52L2 (TPD52 like 2)
- TXNL4B (thioredoxin like 4B)
- UBE2J1 (ubiquitin conjugating enzyme E2 J1)
